Organism: Homo sapiens
Source: Harmonizome dataset LINCS L1000 CMAP Chemical Perturbation Consensus Signatures
Set type: small molecule perturbation
Association: gene-small molecule associations by differential expression of gene following small molecule perturbation
Measurement: gene expression by L1000 assay

Increased expression (1):
- H2BC12 (H2B clustered histone 12)

Gene list: PF-03758309
